Gene list: Determination Astrocyte Transcripts Contact GSE69731 1
Species: Mus musculus
Database: Enrichr library RNAseq Automatic GEO Signatures Mouse
Study: GSE69731
Set type: genes differentially expressed between conditions of a GEO RNA-seq study

Up-regulated or higher (250):
Pln, Rpl7a-ps9, Lyar, Nxnl1, Gm4925, Ces1g, 6430550D23Rik, Tmsb15b1, Gm10277, Gm17228, Snapc5, Taf15, Tmem204, Glo1-ps, Vipr2, Cldn10, 2700099C18Rik, Tcf7l1, Shank3, Slfn4, Dnah17, Fam20a, Ankrd61, Rrbp1, Cabp4,
Trim36, A530064D06RIK, Tsnaxip1, 4933427G23Rik, Cdk8, Irx5, Ulbp3, Rdh16, Gm10705, Gm5493, Apobec4, Zc3h3, Psapl1, Grid2ip, Gm12294, Fignl1, Gm6644, Esr2, Slamf7, Ckm, Rufy4, Gm128, Socs1, Gm9742, Serpinb13,
Gm20696, Gm10222, Gper1, Rad51ap1, Cenpw, Pcdhb15, Krtcap3, Hivep3, Tbx6, Rhox4f, Gm45140, C6, Syt9, Gm18290, Gm13510, Gm43802, Oip5, Lrrc71, Ccdc121rt3, Usp51, Fbxo47, Gm20445, Safb2, Poln, Cdh20,
Vsx2, Tmem86b, Nap1l5, Gm14057, Spag7, Gp1bb, Hoatz, Gm44503, GM15440, Ca9, Gm15916, Cradd, Slc36a2, Mrgprb1, Pde11a, Gm20605, Derl3, G430095P16Rik, Dennd2d, Fbxl8, Edaradd, Gpr160, 0610009L18Rik, Ddi1, Hnrnph3,
Fancd2os, Folr2, Otog, Zgrf1, Wdr46-ps, Lin7a, Dennd1a, Fgf12, Gm7162, Cdca7l, BC100451, Lepr, Gm5884, Clspn, Irf2, Gm11198, Stac3, Wdr76, Gm12926, Sptbn5, Itga10, Ceacam1, Dynll2, Tsacc, Eapp,
Ppp1r14c, Stc2, Psg25, Slc25a48, Dnmt3a, Rasl10a, Mcidas, Rps2-ps9, Dock3, Birc5, Gm9881, Zfp982, Gm13302, Gm12573, Mcm8, Dchs2, Larp6, Sytl4, 4930595D18Rik, Gatc, Hmga1b, Arhgap28, Eps8l2, Cnksr2, Sgpp2,
Gm21985, mt-Nd6, E2f2, Leo1, Gm10604, BC064078, Ftcd, Gm26925, Dnmt3b, Grik2, Gm11189, Anp32e, Chgb, Carinh, Ptprr, Maneal, Ablim2, Gm13207, Pianp, Ctsw, Hus1b, Zdhhc2, Ifnk, Pramel21, Krt10,
RP24-201K16.2, Rgs22, 4933428G20Rik, Fsbp, RP23-389K5.5, Gm7645, Spn, Gm14780, Gm15806, Gm17976, Higd1a, Shc2, Esr1, Bbox1, Gm14021, RP23-234F23.1, Pfdn4, Plekhn1, Mrnip, Fancb, Reep6, Recql4, Bcl6b, Nap1l2, Itga11,
Gm18609, Pld6, Dok2, Gm5641, E030018B13Rik, Espnl, Gm13315, 4933415A04Rik, 1700028K03Rik, Klhl41, Ceacam2, Dynlt2a2, Gm13288, Gm21759, Pclaf, Ccdc69, Dlk1, mt-Nd3, Nr4a2, Cenpu, Bach2, Catsperg1, Zcwpw2, Adamts15, Col9a2,
Ciita, Gm10778, Atp6v1b1, Tas1r3, Il18, Gm13590, 2410024N13Rik, Gpr27, Gnaq, Gm4787, Zfp934, Ndufaf2, Lbhd2, Scube1, Tmem202, Mobp, B630019K06Rik, Creg2, Spmip4, BC024139, Gm10033, Mab21l2, Tesc, Gm4734, Gm17081

Down-regulated or lower (250):
Prmt1, Ctsb, Ptcd1, Tubb4b-ps1, Mindy1, Psmc4, Ccar2, Pdp1, Sharpin, Epn1, Atp13a1, Gstm4, Gusb, Dgcr2, Ncapd2, Zfyve1, Cse1l, Pmpcb, Anxa1, Retreg2, Rpsa, P3h3, Nucb1, P4hb, Cnnm3,
Pitpnm1, Bckdha, Txlna, Ggta1, Plod3, Pfkl, Akr1b1, Llgl2, Wrap73, Adam15, Mthfd1, Nedd1, Gpi1, Sulf2, Rara, Psmd2, Fkbp10, Eif2b2, Tpt1-ps3, Arpc4, Ddb1, Thoc5, Pld3, Slc12a4, H2ac19,
Zfp266, Gtf3c5, Xylt2, Btbd2, Pard6b, Gm15427, Cpsf1, Glb1, Por, Sec61a1, Gla, Bap1, Lemd2, Ap1b1, Gm5446, C1ra, Hyal2, Usp22, Ctsd, Cog8, Acat2, Dcaf11, Coro1b, Tubb4b, Ap1s1,
Dnajb1, Cd151, Gpr108, Ctbp1, 2610008E11Rik, Bckdk, Ganab, Wdr6, Cct5, Tob1, Crbn, Chp1, Tap1, Astn2, Pcyox1l, Mrpl12, Cct3, Tm9sf1, Flii, Scap, Dpysl3, Serinc3, Tcn2, Nop9, Itm2c,
Faf2, Pomt2, Dolk, Slc75a1, Ppp1r37, Zfp874a, Nxf1, Fam216a, Prpf8, Chkb, Cant1, Rpl12, Fbxl6, Hgsnat, Ctsz, Plxnb2, Cul7, Pih1d1, Gm4767, Thop1, Wwp2, Snrnp200, Wdr24, Man2b2, Smpdl3b,
Rtf2, Ctsc, Wdr35, Bcam, Znrd2, Ranbp6, Mrpl38, Slitrk2, Slc6a8, Lrrc41, Sun2, Wtip, Cd180, Ctsf, Ppp1ccb, Ccdc107, Pomgnt2, Dhx15, C2cd2l, Tubb6, Eef2, Plin2, Ptk7, Gsn, Atp1a1,
Pik3ip1, Ogfod2, Plxna3, Neto2, Tmem132a, Atp6ap1, Ppp2r5d, Mcrs1, Clptm1l, Cndp2, Ergic3, Strip1, Entpd6, Zfp87, Slc12a2, Tkt, Mrps18b, Mtmr14, Lgmn, Mfge8, Tmub1, Cyp2j6, Inf2, Gm10123, Stt3b,
Hsd17b11, Anxa6, Lrp10, Phf13, Hps5, Esyt1, Evc, Spns1, Gm10163, Fuca1, Polrmt, Tmem63b, Cpt2, Mydgf, Aldh4a1, Abcd1, Brpf1, Clcn2, Lpcat3, Clptm1, Rpl14-ps1, Maged2, Gm11578, Ints14, Gal3st4,
Lamp1, Vipas39, Gm8797, Oplah, Gm20683, BC022687, Gtf2f2, Azin2, Atad3a, Slc38a10, Enpp5, Ctsa, Olfml2a, Spsb3, Cog2, Ccp110, Copb1, Prkcsh, Plbd2, Vps11, Sh3gl1, Ubc, H2-D1, Ttc39c, Pnpla6,
Vps51, Gm12918, Naa20, Gys1, Ptdss2, Pik3r2, Pltp, Anxa2, Lmf2, Eif4a3, Heatr1, Gpaa1, Uba1, Atg4d, Fbxw8, Scara3, Gaa, Frmd8, Tmem43, Ccdc80, Gps1, Sppl2b, Zc3h10, Rpl10a-ps1, Ric8a
